# DA-75-KD59_0.01uM

Organism: Homo sapiens
Source: Harmonizome dataset NIBR DRUG-seq U2OS MoA Box Gene Expression Profiles
Set type: drug perturbation
Association: gene-drug perturbation associations by differential expression of gene following drug perturbation
Measurement: gene expression by RNA-seq

Dose=0.01uM, (2S,3R)-N1-((S)-3,3-dimethyl-1-(methylamino)-1-oxobutan-2-yl)-N4-hydroxy-3-(hydroxymethyl)-2-p-tolylsuccinamide, MMP-13 (Collagenase 3) Inhibitors;MMP-9 (Gelatinase B) Inhibitors;MMP-1 (Interstitial Collagenase) Inhibitors;ADAM17 (TNF-alpha-Converting Enzyme (TACE) Inhibitors);MMP-2 (Gelatinase A) Inhibitors targeting MMP1, MMP2, MMP9, MMP13, ADAM17 (Novartis, 9907830)

Increased expression (3):
RPS11, PPDPF, PGP

Decreased expression (13):
APBB2, CHURC1, PMEPA1, ABCD3, DHRS2, STARD4, AUNIP, SARDH, PLS3, BLOC1S4, XPNPEP1, NDFIP2, PILRA

Link: https://pubchem.ncbi.nlm.nih.gov/compound/9907830
